# Tet-Catalyzed 5-Carboxylcytosine Suboptimal Sequences GSE123101 1

Organism: Mus musculus
Source: Enrichr library RNAseq Automatic GEO Signatures Mouse
Set type: genes differentially expressed between conditions of a GEO RNA-seq study

Up-regulated or higher (250):
Trpm2, Wfdc2, Nefl, Rab11fip4, Tspan9, Map1b, Vma12, Pramel6, AI481877, Nherf1, Myh3, Crlf2, Tpm1, Plk3, Plagl1, Magohb, Dhcr7, Zfp264, Rragd, Phb1, Gemin5, Myh10, Gldc, Aard, Cyct,
Mageb16, Nlrp4f, Scml2, Gbp2b, Gprc5c, Tuba3a, Smoc1, Aqp3, Dazl, Zfp981, Myh13, Liph, Avpi1, Ct55, Pkp2, Tubb6, Upp1, Osm, Crxos, Pecam1, Zscan5b, N4bp3, Rhox5, Dppa3, Nrp2,
Stra8, Prrc1, Rimklb, Tuba3b, Khdc3, Prxl2a, Gm9, Fkbp6, Gemin4, Sohlh2, Cdip1, Fetub, Gspt1, Tcp11x2, Rhox6, Nmral1, Sord, Slc43a2, Pramel7, Usp26, Cela2a, Psd4, Sack1g, Rhox13, Pou3f1,
Smc1b, Ddx3y, Fabp3, Ppp2r3d, Nefm, Gtsf1, Slc1a1, B4galnt3, Pik3cd, Pigl, 1500009L16Rik, Srl, Impact, Tbc1d9, Anxa6, Nnat, Enpp3, Tdrd12, Prpsap1, Ccdc62, Rhpn2, Wwc1, Lama3, Tst, Unc119,
Xlr3a, Dnmt3l, Pde2a, Krt8, Card10, Gstp2, Gpat2, Calcoco2, Plxnd1, Rhox2a, Fam117a, Fads2, Usp43, Nuggc, Ca8, Aurkc, Mt2, Glipr2, Slc16a3, Pnma5, Lefty2, Herc6, Zfp992, Tex19.2, Stac2,
Plac8, Tex19.1, Slc5a4b, Nlrp14, Tmem40, Slc25a4, Efhc2, Aim2, Ctcfl, Ubald1, Pramel3e, Rec114, Magec2, Mt1, Dnmt3b, Arap3, Nes, Cntnap2, Palld, Nlrp4c, Pim2, Dnmt3a, Ngfr, Grhl2, AU022751,
Cnn2, Tm9sf5, Rhox9, Tbc1d10a, Crmp1, Acan, Cd276, Itga3, Actc1, Bcas1, Tspan7, Cdyl2, Pacsin1, Ift20, Klhl13, Pdxdc1, Dmrtc1c2, Tnfaip1, Poldip2, Tmem97, Ina, Pla2g10, Cstb, Rad51d, Nxf3,
Dusp3, Rab33b, Tubb3, Fam25a, Inpp5d, Ca2, Pctp, Xbp1, Fam222b, Igsf9, Trim67, Fmr1nb, Hip1, Actn2, Dmrtc1c1, Serpinb9b, Uba1y, Fthl17d, Ogdh, Nckap1l, Fzd2, Lrp2, Gpc3, Pramel12, Nxn,
Pnma6e, Ggt1, Cldn6, T, Tspan2, Arl14epl, Grb7, Ckb, Cgn, Rffl, Irak2, Sfmbt2, Gbp2, 1700013H16Rik, Lyrm9, Fthl17c, Myh6, Mfap5, Wnt7b, Limd2, Peg10, Bst2, Ctnnal1, Nefh, Slc1a4,
Lpl, Phf13, Fasn, Lefty1, Sema3e, Sfn, Sccpdh, Col6a5, Xlr4a, Gbp3, Xlr3b, Calml4, Xlr4b, Peg12, Krt42, Eif2s3y, Castor1, Uqcrq, Specc1, Uty, Adissp, Xlr3c, Tfpi, CN725425, Mdk

Down-regulated or lower (250):
Ftsj1, Ablim1, Dmd, Plcb4, Tet2, Porcn, Camk2a, Mid1, Mdp1, Emp1, Trim59, Trpm1, Wdr5, Plxnb1, D1Pas1, Rnf169, Tcte2, Epb41l4a, Syap1, Brca2, Wdr90, Tfcp2l1, Pgghg, Hunk, Pou2f3,
Spp1, Ddx4, Zbtb44, Tdg-ps2, Zfp869, Tmem151b, Hck, Cobl, Crtap, Tceanc, Miip, Glb1, Pros1, Sgo1, Inhbb, Agtr2, 6820431F20Rik, Siah1b, Vegfc, Whamm, Syk, Rbbp7, Mllt10, St6galnac3, Islr2,
Eng, Pidd1, Abhd4, Txlng, Prps2, Smarca1, Zfp976, Hnrnph3, Triml1, Mras, Pola1, Cd59b, Ppm1j, Ctsf, Resf1, Gm14401, Zfp704, Adgrg2, Gm9531, Ccnf, Tsc22d1, Dglucy, Septin1, Eda2r, Adarb2,
Accsl, Cdkn1b, Pdha1, Tgm1, Ofd1, Sh3gl2, Hnrnpd, Lamc2, Bach2, Kif15, F2r, Xaf1, Pdgfc, 2610318N02Rik, Zbtb38, Rab23, Itpk1, Ankrd35, Dlgap3, Prune2, Rps6ka3, Thoc1, mt-Cytb, Top1, Rapgef3,
Jam2, Itm2a, Zfp936, Rtel1, B230219D22Rik, Gm14288, Smyd1, Wdr35, Cdkl5, Zbtb7c, Dna2, Smad7, Hnrnpdl, Piga, Ogdhl, Ranbp6, Rab9, Padi2, Map7d2, Bclaf3, Elob, Eeig1, Ly75, Ech1, Ift172,
Agtpbp1, Zfp365, Kbtbd11, Slc6a8, Map3k20, Rmi1, Cmtm7, Mtss1, Gm17131, Tdrp, Arrdc3, Atp2a3, Nsl1, Trappc2, Exoc3l, Slc25a36, Ap1s2, Nhs, Ntn1, Nopchap1, Pitpnc1, Zrsr2, Fancb, Mtcl3, H2-M5,
Slc38a5, Pou4f2, Klf4, Nkx6-3, Ifitm3, Glt8d2, Phka2, Bicral, Gm13237, Hccs, Pakap, Gcnt2, Fignl2, FUT10, Camk1d, Pkd2, Slc38a6, Sfrp1, Zfp521, Poglut1, Nusap1, Timm21, Ap4m1, Zfp459, Ica1,
Napsa, Ccny, Bdh2, Mapt, Ikbkb, Eya1, Prkag1, Cbx6, Pclaf, C130074G19Rik, Sall3, Zfp57, Slc66a2, Mcf2, Smim10l1, Alpk3, Lrrc2, Pir, Gm13889, Akap19, Smarcd3, H2-M6-ps, Fzd5, Cpe, Grb10,
Nfkb1, Eid1, Prc1, Zranb3, Csad, Nedd4, Msl3, Togaram1, Lbhd1, Mospd2, Cox6b2, Igsf21, Abtb3, B4galnt4, Map4k3, Pcyt1b, Frmd4a, Tdg, Peli2, Sycp3, Foxo3, Mgmt, Dapp1, Frrs1, Zfp266,
Tdg-ps, Kank3, Ctps2, Aff1, Dact2, Tgm2, Adam23, Zfp462, Zfp229, Eif1ax, Nynrin, Tnrc18, Smc4, Polr3gl, Fst, Srsf5, Abca1, Dnajc6, Ppic, Tgm3, Zfp553, E2f2, Laptm5, Gemin8, Ddx17

Study: GSE123101
